SSSCA1
Homo sapiens, Enrichr library LINCS L1000 CRISPR KO Consensus Sigs

Set type: genes differentially expressed after knockdown, knockout, mutation or overexpression of the named gene
Resource: https://maayanlab.cloud/sigcom-lincs/#/Download

Up-regulated or higher (249):
PCOLCE2, MXI1, G0S2, ARHGEF40, ADD3, CRABP1, PTHLH, HSPA1A, ADAMTS1, PRR13, TMX4, IL6, DZIP1, WASF1, SH3BGRL3, CHEK2, MOK, CFD, SLC24A3, CARD10, MAMLD1, SUPV3L1, MUC2, VPREB1, NECTIN3,
SLC6A8, SPRY2, CTSA, COL4A3, FZD2, ASS1, SELENBP1, DDX21, CRYAB, TPM2, MAGEA1, PUF60, BHLHE41, FTSJ3, UPP1, SEMA6A, CD81, CLCA4, PRR16, ZNF331, DPYSL2, GDF11, PRUNE2, CEBPA, PDGFRA,
PLEKHA5, RND3, SPATA20, ENPP2, IRX5, VEGFA, GAS1, MT1X, MMP3, VAMP1, DEPTOR, HSPB8, TIMM22, TUSC3, CALB1, MATN2, IL1B, FNDC3B, RGS13, POSTN, GALNT14, IGFBP6, COL14A1, TCN1, COL6A2,
GAREM1, SCGB2A1, SCPEP1, IKZF1, PLEKHM1, KCNK12, WT1, KRAS, NDRG1, USP36, MAGEA6, STC2, KRT7, PENK, SSPN, HGF, SLC75A1, CTBP2, SCRIB, IPO13, MAGEA3, CXCL5, PTGER4, CXCL3, PEG10,
RABEP2, KCNJ16, DDX3Y, CCN3, RHOF, FAM13B, PAPSS2, COL16A1, CRABP2, TWIST1, SCGB2A2, LY6E, EHD3, SCUBE2, ITGA8, GSTK1, CXCL8, NXPE3, FAM50A, KRT20, TNNT1, RRAGC, GNG11, ANK2, CXCL1,
PXDN, HMOX1, RPS4Y1, ENPEP, NEFM, TFPI2, DNMT3A, PFKFB3, ADGRL2, ABCC5, TOX, BLNK, NLGN1, PLAAT3, RBM34, EEF1A2, GOLGA8A, RGS4, PFKP, ODC1, HAS2, CRIP1, IGFBP1, SERPINB2, TMEM243,
PLXNB2, KRT13, RAB21, CD79A, PLCB4, NBEA, PKD2, AKR7A2, PSCA, TNFRSF21, PROM1, VTCN1, SLC20A1, GOLGA8H, DENND1B, CUX1, BCHE, PNMA8A, ENAH, BMP2, GAPDH, PTEN, STUB1, PAPPA, STC1,
MYBL1, ISYNA1, NR1H4, PTGER2, PAX5, HNRNPA1, MXRA7, BRD2, MAGEA12, VIM, RBPMS, TNFRSF10B, CYP4B1, PTP4A2, CXCL6, CEACAM7, EOGT, PDGFRL, SLC3A1, TAX1BP1, ZNF423, HOXC10, SOX12, XPNPEP1, GREM1,
HOXC6, CSRP2, CHD4, ACTA1, LIN28A, P2RX5, SGCE, SLCO4C1, LAMB1, OLFM4, PRAME, PRKCA, ADAMTS3, POGLUT2, MID1, ANKRD11, PTN, SPRR3, RGS5, PRSS12, KBTBD11, KLF11, CRISP3, FKBP11, KCNK3,
VCAM1, FTH1, PGAM1, KRT19, ECM1, SPINK1, TOB1, PABPC4, CHGB, HEPH, LDHB, SLC38A1, PLXNA1, IL7R, AMIGO2, SEMA5A, SMAD7, JMJD6, FBP1, SRPX, SYNM, FBXL12, HMGN3, AKR1B1

Down-regulated or lower (246):
HBB, F5, METTL5, CHN2, EHBP1, AQP4, REEP1, AP1S2, CD300A, TIMM9, CAPRIN1, TGFBR2, SPRY1, MS4A4A, TMEM123, CFI, ERH, TM9SF3, LST1, PGC, ACYP2, STEAP1, CNIH1, C1QTNF3, CST3,
KIF1B, NR1D2, SLC16A1, SCP2, SLC37A4, MAGEH1, AIF1, S100A7, C1QA, NCKAP1L, HIGD1A, CPA3, CHIT1, TSPAN31, DHCR7, SCARB2, MGST2, HLA-DMB, LAMP3, TMOD3, USP7, PRDX2, GALNT6, EIF5A, IRF8,
TOX3, SPARCL1, TUBB2A, VSIG4, IPO7, ARHGEF3, PEG3, CA2, IL6ST, LAPTM5, CD164, SPTSSA, SIRT3, CDS1, EGR2, CLEC7A, CD36, SELENOP, LYVE1, TACSTD2, KRT2, TMEM259, IFITM1, KRT1, SMAD5,
DKK3, SFTPA2, ATP7A, CPVL, CPD, PDP1, ADA2, SLC44A4, ACTB, STK38L, CD59, SFTPC, F3, SLC25A14, MAGT1, GGH, APOC1, SPIN1, MPC2, PLA2G2A, MANSC1, PXMP4, CAMK2N1, ITGB6, BMI1,
COQ8A, FABP7, COMMD3, EGR3, AGR2, GASK1B, SAT1, FMO5, CYBB, AZGP1, FCER1A, HLA-DQB1, PTPRN2, ASF1A, MICAL2, POF1B, PRMT1, TLK1, ARG1, DNAJA3, EFNB2, GLO1, C1R, CYP27A1, PIGC,
IL2RB, GIMAP6, TRIM25, ATP1A1, ALOX15B, RDX, DCTN4, VAPB, RGS1, RNASE1, FOLR2, TPSAB1, SAR1B, GIMAP5, SERPINA3, MFNG, ITGA6, ARPP19, LCP1, CTSS, SCAMP1, SHTN1, SRP9, ELOVL5, RAD23B,
ENPP1, ABLIM1, KRT17, CLEC2B, LMO4, MPZL2, ECI2, RNASE6, CD163, KRT6B, TMED9, SORD, CD52, RBP1, MRTFB, SOX9, DEPP1, RNF167, GLUL, ANOS1, PLD3, EXPH5, STOM, SERPINA1, TGM2,
CASP10, EXOC5, RDH11, HIPK3, MSMO1, ALDH1A1, HOPX, PER3, VWA5A, HLA-DQA1, HOXB13, SPON1, GIMAP4, IL32, DEFB4A, RALB, CANX, NRN1, RGCC, SNX11, CXCL10, ELL2, NPY, CHI3L1, GSTO1,
GADD45G, TNFSF10, SLC1A3, KPNA3, NCF2, NDUFB1, GANAB, CADM1, GNG10, SLC26A2, CLEC4A, ATP2B4, TMEM14B, DUT, A2M, KRT10, COLEC12, CTSH, CD2, SCD, SCD5, CCR5, MMP7, SLC39A9, SLAMF7,
TPSB2, F13A1, SLCO2B1, THYN1, ACP2, LRIG1, ACP6, TMC5, AK4, NDUFB6, COL18A1, EMP1, C1QB, MNDA, IFT46, SELL, POLE2, CD48, EDEM3, APOL3, CALML5
